# OVOL1 KO MOUSE GSE55072 CREEDSID GENE 2617 UP

Organism: Mus musculus (genes given as human orthologs)
Source: ChEA3 benchmark signatures
Content: genes that go up after a single transcription factor is knocked out, knocked down or overexpressed (GEO study)

Genes (270):
ABHD17C ACAT2 ACER1 ACOD1 ACP3 ACSS2 ACTB ADGRG1 ALDH1A3 ALDH3B2 ANKRD1 ARF5 ARG1 ARRDC4 ASPRV1 ATG13 ATP13A2 ATP1B1 ATP5F1D ATP5MC1 AVPI1 B2M B4GALNT1 BSCL2 BTBD3
CALR CAT CAVIN1 CD68 CD81 CD99 CDK2AP2 CDSN CITED2 CLDN23 CLDN3 CLIC3 CLN6 CNFN COPZ2 CORO1B CPM CRABP2 CRCT1 CST3 CTSD DDIT4 DDX3Y DHCR24 DHCR7
DMKN DSC1 DUOXA1 ECH1 EEF1A1 EFHD2 EGR2 EHF ELOVL4 EMP2 ENDOU EPCAM EPHX3 ERO1A ETFB FABP5 FDFT1 FTH1 FUT2 FXYD3 GAPDH GCHFR GDPD1 GLRX GLTP
GNB2 GNE GNG13 GRHL1 GRHL3 GRINA GSDMA GSTO1 GSTP1 H2AC7 H2BC13 H2BC14 H2BC3 H2BC7 H2BC9 H3C10 H3C11 H3C2 H3C3 H3C6 H4C14 H4C16 HEBP2 HERPUD1 HOPX
HPGD HPSE HSPB1 IDH2 IFITM2 IFITM3 IGFBP7 IL17RC IL36RN IRAK3 ITM2C JUND JUP KDM5D KLK10 KRT17 KRT23 KRT6A KRT6B KRT78 KRT80 KRTDAP LCN2 LGALS3 LIMD2
LRATD1 LRRC26 LRRN4CL LY6D LY6E LY6G6C LYPD3 LYPD5 MAL2 MAPK3 METRNL MKNK2 MOXD1 MPZL2 MT2A MUC15 MVB12A MVD MXD1 MYL12B NABP1 NDRG2 NDUFAF3 NDUFS7 NDUFS8
NECTIN4 NFE2L1 NIBAN2 NIPAL4 NT5DC2 NUPR1 P2RX2 PACSIN3 PAQR8 PARM1 PCDH1 PDZK1IP1 PGAP2 PGLYRP3 PHYHD1 PKP1 PLBD1 PLCD1 PLD3 PLEKHN1 PLIN3 PMP22 POF1B PORCN PPDPF
PPL PRSS22 PRSS27 PSAPL1 PSCA PSENEN PTHLH PTK6 PYCARD PYCR1 R3HDM4 RAB25 RAB4B RDH12 REEP4 REEP6 RHOG RMND5B RMRP RNA28S5 RNASE1 RNF39 RNH1 RNY3 RPL18
RPL18A RPL39 RPS5 RRAS S100A11 SCAND1 SCEL SDF2L1 SDR16C6P SDR9C7 SELENOW SEMA3F SEPTIN5 SIK1 SLC15A1 SLC25A39 SLC31A2 SLC39A8 SLC44A2 SLC5A1 SLC6A9 SMAGP SMIM14 SMPDL3A SNORA52
SNORD32A SNORD49B SNORD57 SNORD82 SPINT1 SPINT2 SPNS2 SPRR2D STEAP4 SULT2B1 TAPBP TCN2 TENT5B TERC TEX264 THEM5 TIMP2 TIMP3 TLCD3A TMEM134 TMEM160 TMEM176A TMEM176B TMEM45A TMEM50B
TMEM54 TMPRSS13 TMSB4X TOM1 TREX2 TRIM29 TSPAN14 TUBA8 TXNIP UBA52 UCP2 URAHP VASN VAT1 VDR VPS28 WBP2 XBP1 YPEL3 ZFAND6
